Organism: Homo sapiens
Source: Enrichr library LINCS L1000 Chem Pert
Set type: genes differentially expressed after treatment with a drug or compound
Resource: https://clue.io/

Up-regulated or higher (110):
- AAK1 (AP2 associated kinase 1)
- ABCA4 (ATP binding cassette subfamily A member 4)
- ACKR4 (atypical chemokine receptor 4)
- AFF1 (ALF transcription elongation factor 1)
- AGRN (agrin)
- AHCYL2 (adenosylhomocysteinase like 2)
- AKAP9 (A-kinase anchoring protein 9)
- ALAS1 (5'-aminolevulinate synthase 1)
- ALDOB (aldolase, fructose-bisphosphate B)
- ANKRD36BP2 (ankyrin repeat domain 36B pseudogene 2)
- AP1S1 (adaptor related protein complex 1 subunit sigma 1)
- APBA1 (amyloid beta precursor protein binding family A member 1)
- APBB2 (amyloid beta precursor protein binding family B member 2)
- APOE (apolipoprotein E)
- ARFIP2 (ARF interacting protein 2)
- ARHGAP28 (Rho GTPase activating protein 28)
- ARL4C (ARF like GTPase 4C)
- ATP6V0E1 (ATPase H+ transporting V0 subunit e1)
- ATP9B (ATPase phospholipid transporting 9B)
- B3GALT4 (beta-1,3-galactosyltransferase 4)
- BAX (BCL2 associated X, apoptosis regulator)
- BCL7A (BAF chromatin remodeling complex subunit BCL7A)
- BHMT2 (betaine--homocysteine S-methyltransferase 2)
- BMP3 (bone morphogenetic protein 3)
- C1orf35 (chromosome 1 open reading frame 35)
- C2orf72 (chromosome 2 open reading frame 72)
- CA12 (carbonic anhydrase 12)
- CAPRIN1 (cell cycle associated protein 1)
- CBX3 (chromobox 3)
- CCDC25 (coiled-coil domain containing 25)
- CCKBR (cholecystokinin B receptor)
- CCNA1 (cyclin A1)
- CCNA2 (cyclin A2)
- CD80 (CD80 molecule)
- CEP72 (centrosomal protein 72)
- CLEC16A (C-type lectin domain containing 16A)
- CNOT8 (CCR4-NOT transcription complex subunit 8)
- COL1A1 (collagen type I alpha 1 chain)
- CPNE3 (copine 3)
- CUL4A (cullin 4A)
- CUL4B (cullin 4B)
- CYP2E1 (cytochrome P450 family 2 subfamily E member 1)
- DDX3Y (DEAD-box helicase 3 Y-linked)
- DHRS7 (dehydrogenase/reductase 7)
- DKC1 (dyskerin pseudouridine synthase 1)
- DNAH3 (dynein axonemal heavy chain 3)
- DNASE1L3 (deoxyribonuclease 1L3)
- DNTTIP2 (deoxynucleotidyltransferase terminal interacting protein 2)
- DR1 (down-regulator of transcription 1)
- EIF4B (eukaryotic translation initiation factor 4B)
- ELK1 (ETS transcription factor ELK1)
- ERG (ETS transcription factor ERG)
- ETV5 (ETS variant transcription factor 5)
- EXOG (exo/endonuclease G)
- F10 (coagulation factor X)
- FAM117A (family with sequence similarity 117 member A)
- FAM182B (family with sequence similarity 182 member B)
- FBN1 (fibrillin 1)
- FLNA (filamin A)
- FZD1 (frizzled class receptor 1)
- GABBR1 (gamma-aminobutyric acid type B receptor subunit 1)
- GADD45A (growth arrest and DNA damage inducible alpha)
- GHR (growth hormone receptor)
- GNAQ (G protein subunit alpha q)
- GOLGA1 (golgin A1)
- GSTZ1 (glutathione S-transferase zeta 1)
- H2AX (H2A.X variant histone)
- HERC6 (HECT and RLD domain containing E3 ubiquitin protein ligase family member 6)
- IFT81 (intraflagellar transport 81)
- ITGA10 (integrin subunit alpha 10)
- ITGB4 (integrin subunit beta 4)
- ITPK1 (inositol-tetrakisphosphate 1-kinase)
- KRT31 (keratin 31)
- MAP3K4 (mitogen-activated protein kinase kinase kinase 4)
- MELK (maternal embryonic leucine zipper kinase)
- MTERF3 (mitochondrial transcription termination factor 3)
- MTMR7 (myotubularin related protein 7)
- NABP2 (nucleic acid binding protein 2)
- NOL3 (nucleolar protein 3)
- NOLC1 (nucleolar and coiled-body phosphoprotein 1)
- NOTCH1 (notch receptor 1)
- NRF1 (nuclear respiratory factor 1)
- NT5DC2 (5'-nucleotidase domain containing 2)
- NUDCD3 (NudC domain containing 3)
- OTUB1 (OTU deubiquitinase, ubiquitin aldehyde binding 1)
- P4HTM (prolyl 4-hydroxylase, transmembrane)
- PBX1 (PBX homeobox 1)
- PIK3R3 (phosphoinositide-3-kinase regulatory subunit 3)
- PLCB3 (phospholipase C beta 3)
- PLS1 (plastin 1)
- PMAIP1 (phorbol-12-myristate-13-acetate-induced protein 1)
- PMEPA1 (prostate transmembrane protein, androgen induced 1)
- PRCP (prolylcarboxypeptidase)
- PRRG4 (proline rich and Gla domain 4)
- RADX (RPA1 related single stranded DNA binding protein, X-linked)
- RARB (retinoic acid receptor beta)
- RASGRF1 (Ras protein specific guanine nucleotide releasing factor 1)
- RETREG2 (reticulophagy regulator family member 2)
- REX1BD (required for excision 1-B domain containing)
- RTN3 (reticulon 3)
- SBSPON (somatomedin B and thrombospondin type 1 domain containing)
- STK10 (serine/threonine kinase 10)
- STX1A (syntaxin 1A)
- TEDC2 (tubulin epsilon and delta complex 2)
- VCAM1 (vascular cell adhesion molecule 1)
- YJU2 (YJU2 splicing factor homolog)
- ZNF821 (zinc finger protein 821)
- ZNF83 (zinc finger protein 83)
- ZNF862 (zinc finger protein 862)
- ZNF91 (zinc finger protein 91)

Down-regulated or lower (94):
- ACSBG1 (acyl-CoA synthetase bubblegum family member 1)
- ACTR2 (actin related protein 2)
- ADAM28 (ADAM metallopeptidase domain 28)
- ADM (adrenomedullin)
- AGL (amylo-alpha-1,6-glucosidase and 4-alpha-glucanotransferase)
- AKR1A1 (aldo-keto reductase family 1 member A1)
- ALX3 (ALX homeobox 3)
- AMACR (alpha-methylacyl-CoA racemase)
- ANKRD12 (ankyrin repeat domain 12)
- API5 (apoptosis inhibitor 5)
- ARHGAP25 (Rho GTPase activating protein 25)
- ARID5B (AT-rich interaction domain 5B)
- ATP2C1 (ATPase secretory pathway Ca2+ transporting 1)
- ATRAID (all-trans retinoic acid induced differentiation factor)
- B3GALT1 (beta-1,3-galactosyltransferase 1)
- BAHCC1 (BAH domain and coiled-coil containing 1)
- BBIP1 (BBSome interacting protein 1)
- BCR (BCR activator of RhoGEF and GTPase)
- BHLHE40 (basic helix-loop-helix family member e40)
- BNC2 (basonuclin zinc finger protein 2)
- BTBD3 (BTB domain containing 3)
- C11ORF48
- CALY (calcyon neuron specific vesicular protein)
- CASKIN2 (CASK interacting protein 2)
- CASP3 (caspase 3)
- CCDC81 (coiled-coil domain containing 81)
- CCL5 (C-C motif chemokine ligand 5)
- CD47 (CD47 molecule)
- CD81 (CD81 molecule)
- CDH4 (cadherin 4)
- CDHR1 (cadherin related family member 1)
- CEP70 (centrosomal protein 70)
- CGGBP1 (CGG triplet repeat binding protein 1)
- CHL1 (cell adhesion molecule L1 like)
- CHPF2 (chondroitin polymerizing factor 2)
- CISD1 (CDGSH iron sulfur domain 1)
- CLN3 (CLN3 lysosomal/endosomal transmembrane protein, battenin)
- COIL (coilin)
- COMT (catechol-O-methyltransferase)
- COPZ1 (coat protein complex I subunit zeta 1)
- CRB1 (crumbs cell polarity complex component 1)
- CROCCP3 (CROCC pseudogene 3)
- CTDP1 (CTD phosphatase 1)
- CTNND1 (catenin delta 1)
- CYTH2 (cytohesin 2)
- DAXX (death domain associated protein)
- DCAF6 (DDB1 and CUL4 associated factor 6)
- DDX28 (DEAD-box helicase 28)
- DMAC2L (distal membrane arm assembly component 2 like)
- DOCK6 (dedicator of cytokinesis 6)
- DPY19L2P2 (DPY19L2 pseudogene 2)
- EHMT1 (euchromatic histone lysine methyltransferase 1)
- EP300 (EP300 lysine acetyltransferase)
- EPHA3 (EPH receptor A3)
- ERAP1 (endoplasmic reticulum aminopeptidase 1)
- ERGIC3 (ERGIC and golgi 3)
- ERLIN1 (ER lipid raft associated 1)
- FDFT1 (farnesyl-diphosphate farnesyltransferase 1)
- FKBP4 (FKBP prolyl isomerase 4)
- FOXD2 (forkhead box D2)
- GABRR2 (gamma-aminobutyric acid type A receptor subunit rho2)
- GAPDH (glyceraldehyde-3-phosphate dehydrogenase)
- GAS8-AS1 (GAS8 antisense RNA 1)
- GDI2 (GDP dissociation inhibitor 2)
- GHITM (growth hormone inducible transmembrane protein)
- GNG5 (G protein subunit gamma 5)
- HNRNPA3P1 (heterogeneous nuclear ribonucleoprotein A3 pseudogene 1)
- ITCH (itchy E3 ubiquitin protein ligase)
- ITFG2 (integrin alpha FG-GAP repeat containing 2)
- ITM2B (integral membrane protein 2B)
- JMJD6 (jumonji domain containing 6, arginine demethylase and lysine hydroxylase)
- KCNK15 (potassium two pore domain channel subfamily K member 15)
- KNOP1 (lysine rich nucleolar protein 1)
- LPGAT1 (lysophosphatidylglycerol acyltransferase 1)
- MPP3 (MAGUK p55 scaffold protein 3)
- MST1R (macrophage stimulating 1 receptor)
- NOC2L (NOC2 like nucleolar associated transcriptional repressor)
- NUSAP1 (nucleolar and spindle associated protein 1)
- PCM1 (pericentriolar material 1)
- PLEKHH3 (pleckstrin homology, MyTH4 and FERM domain containing H3)
- PLSCR4 (phospholipid scramblase 4)
- PPAN (peter pan homolog)
- PRDX2 (peroxiredoxin 2)
- PRR15L (proline rich 15 like)
- PUS7L (pseudouridine synthase 7 like)
- PYROXD1 (pyridine nucleotide-disulphide oxidoreductase domain 1)
- RAC2 (Rac family small GTPase 2)
- RFX5 (regulatory factor X5)
- RPAP1 (RNA polymerase II associated protein 1)
- RPN1 (ribophorin I)
- SH3BP5 (SH3 domain binding protein 5)
- TCERG1 (transcription elongation regulator 1)
- TMEM258 (transmembrane protein 258)
- XBP1 (X-box binding protein 1)

Gene set: CPC006 NCIH2073 6H-vorinostat-11.1
